# GSE135350 2 V 7 DEXAMETHASONE HUMAN

Organism: Homo sapiens
Source: Enrichr library RummaGEO DrugPerturbations 2025
Set type: genes differentially expressed after treatment with a drug or compound
Resource: https://rummageo.com/

Up-regulated or higher (1091):
A1BG, AASS, ABCA2, ABCB4, ABCC9, ABI1, ACSL5, ACTG1, ACTN1, ADAM17, ADAMTS10, ADAMTS7, ADAP1, ADCY4, ADGRA3, ADGRG5, ADGRV1, AFDN, AFF2, AGAP1, AGO2, AGO4, AGPAT2, AGPAT3, AGPAT4,
AIF1L, AK1, AKAP12, AKAP13, AKAP7, AKAP9, AKNA, AKR1B1, ALDH1A1, ALKAL2, ALKBH3, AMER2, AMMECR1, AMOT, ANKLE2, ANKRD33B, ANKS1B, ANO7, ANXA2, AP1S2, APBB2, APOBEC3C, ARAP2, AREG, ARGLU1,
ARHGAP10, ARHGAP21, ARHGAP25, ARHGAP29, ARHGAP31, ARHGAP42, ARHGAP9, ARHGEF11, ARHGEF12, ARID1B, ARID2, ARID5B, ARK2C, ARL10, ARL11, ARSD, ARSG, ASAP1, ASAP2, ASPH, ATF5, ATM, ATP10D, ATP2B4, ATP4B,
ATP8A1, ATP8B4, AUTS2, B2M, B3GAT2, B4GALT2, BAALC, BACH2, BAHCC1, BAZ2B, BCAT1, BCL11A, BCL2L11, BHMT2, BIN1, BLK, BLNK, BMP2, BMPR2, BNC2, BRDT, BTBD3, BTBD7, BTG1, BTG2,
BTNL9, C14orf132, C19orf18, C19orf81, C1orf54, C3orf49, C3orf52, C3orf62, CA5B, CACNA1A, CACNA1H, CADM2, CADM4, CALD1, CAMK1D, CAMK2D, CAMK2N1, CAMSAP2, CARD16, CARD8, CASP1, CATSPERT, CCDC149, CCDC198, CCDC30,
CCDC6, CCDC69, CCN2, CD19, CD22, CD24, CD38, CD52, CD53, CD58, CD63, CD74, CD79A, CD79B, CD81, CD9, CD96, CDC42BPB, CDC42EP2, CDH2, CDK13, CDK14, CDK9, CDKN1C, CDON,
CDPF1, CEACAM21, CEBPZOS, CECR2, CELF2, CENATAC, CEP128, CEP170, CFAP206, CFAP299, CFH, CFLAR, CHD3, CHD7, CHD9, CHRFAM7A, CHST12, CHST15, CIAO3, CIITA, CIROZ, CKAP4, CLCC1, CLCN4, CLEC11A,
CLEC14A, CLEC18A, CLEC2D, CLEC4C, CLN8, CLOCK, CLSTN1, CLYBL, CMTM7, CMTM8, CMTR2, CNFN, CNKSR3, COCH, COL27A1, COL4A1, COL4A3, COL5A1, COMMD3-BMI1, CORO1B, CORO2B, CORO6, COTL1, COX19, CPED1,
CPNE2, CPNE7, CPNE8, CPXM1, CPXM2, CREB5, CRIM1, CRLF3, CRMP1, CRTAP, CSF2RB, CSGALNACT1, CSKMT, CSNK1E, CTBP2, CTNNA1, CTNND1, CTSO, CTXND1, CUX1, CXXC1, CYB561A3, CYP1A2, CYP51A1, CYRIA,
CYTH3, DCDC2, DCLK2, DDX17, DDX3Y, DECR1, DEF8, DGKD, DIAPH1, DIAPH2, DIP2C, DIPK1B, DKK1, DLG1, DMD, DNAAF3, DNAAF9, DNAH2, DNAI7, DNTT, DOCK1, DOCK10, DOCK7, DOK3, DPCD,
DPEP1, DPP7, DRAXIN, DRC11, DRC8, DSTN, DTHD1, DTWD1, DTX3L, DUSP4, DUSP6, DVL3, DYNLL1, DYRK3, EBF1, EBF3, ECI1, ECM1, EDEM1, EHBP1L1, EHD3, EIF1AY, EIF3E, EIF4B, EIF4G3,
ELFN1, ELOF1, ELOVL2, EMC2, EMP2, ENAH, ENDOD1, ENG, ENTPD1, ENY2, EPB41L2, EPB41L3, EPHA3, EPHB4, ERC2, ERG, ERGIC1, ERMP1, ERO1B, ERV3-1, ETS2, ETV5, ETV6, EVC, EXTL3,
EYA4, EYS, EZH1, F2R, F2RL3, FA2H, FAAP20, FABP5, FAM107B, FAM135A, FAM171A1, FAM20C, FAM221B, FAM227A, FAM241A, FAM43A, FARP1, FBRSL1, FBXO11, FBXW7, FCMR, FERMT1, FGD2, FGD4, FGF9,
FGFR1, FJX1, FLACC1, FLII, FLRT1, FLT1, FLT3, FMNL2, FN1, FOSL2, FOXA2, FOXD4L3, FOXL2, FOXL2NB, FOXO1, FOXP1, FPGS, FXR1, FXYD5, FZD9, GABRA1, GAL3ST4, GALNT14, GALNT2, GALNT8,
GARIN6, GAS7, GATAD1, GATD1, GBP1, GCNT1, GCSAM, GDF11, GGA2, GJA5, GLDC, GLP1R, GLRX, GLUL, GMFG, GNG7, GOLGA6A, GPC2, GPCPD1, GPD2, GPM6B, GPR132, GPR161, GPRIN1, GPRIN3,
GRB10, GRK7, GSDMD, GSDME, GTF2IRD1, GYPC, GZMA, H1-3, H2AC4, H2AC6, H3C7, HACD1, HACD2, HDAC7, HDAC9, HDGF, HEATR5A, HECW1, HERC5, HES7, HEY2, HLA-A, HLA-B, HLA-DMA, HLA-DMB,
HLA-DPA1, HLA-DQB2, HLA-DRA, HLA-DRB1, HLA-DRB3, HLA-E, HMBOX1, HMX2, HPS4, HS3ST3B1, HSD11B1, HTN1, HVCN1, IARS1, ICOSLG, ID3, IFIT5, IFITM2, IFNLR1, IFT57, IGFBP7, IGLL1, IGLL5, IKZF4, IL12RB2,
IL15RA, IL6ST, IL7R, IMPACT, INF2, INKA1, INSR, INSYN2A, INTS6, IPO9, IQGAP1, IQGAP2, IQGAP3, IQSEC1, IQSEC2, IRAG2, IRAK3, IRF2BP2, IRF4, IRGM, IRS2, IRX2, ISG20, ITGA5, ITGA6,
ITGA8, ITPR1, JAG2, JARID2, JCHAIN, JUP, KALRN, KANK1, KAT6B, KBTBD11, KCNA3, KCNJ12, KCNJ16, KCNK12, KCNK9, KCNMA1, KCNMB1, KCNN3, KCNQ5, KCNS3, KCTD15, KCTD3, KDM5B, KDM5D, KHDRBS3,
KIAA0040, KIAA1549, KIF13A, KIF16B, KIF26A, KLF9, KLHL24, KLHL36, KLHL6, KRABD5, KTN1, L3MBTL4, LAIR1, LAMA4, LAMC1, LAMP5, LAPTM4B, LAPTM5, LARGE1, LARS1, LDLRAD2, LDLRAP1, LENG9, LGALS1, LGALS12,
LGALS3BP, LGI2, LGI4, LHFPL3, LILRB4, LMO2, LOC102724428, LONRF1, LOXL4, LPAR6, LRP3, LRRC3B, LRRFIP1, LRRTM2, LUC7L, LY6E, LY75-CD302, LYL1, LYN, MACF1, MACROD2, MAFA, MAML2, MAML3, MANSC4,
MAP1B, MAP2K6, MAP3K1, MAP3K5, MAPK10, MAPKAPK2, MDK, MDM2, MDM4, MED13L, MEF2C, MEGF11, METRNL, METTL8, MEX3A, MFHAS1, MGAT4C, MGAT5, MGST3, MIOX, MLXIP, MMACHC, MMP11, MPPED2, MPV17L,
MS4A1, MSH6, MSX1, MT1E, MT1F, MT1G, MT1X, MTCL1, MTNR1B, MTUS1, MUC20, MUSK, MYADM, MYB, MYLK, MYO15B, MYO18A, MYO5B, MYO5C, MYRIP, MZB1, NAALADL2, NALF1, NAPRT, NAV1,
NAV2, NCF4, NCKAP5, NCOA2, NCOA3, NCS1, NDRG4, NDUFAF6, NDUFV3, NELL1, NETO2, NFATC2, NFIX, NFKB1, NFKBIA, NGLY1, NHERF2, NHSL1, NIBAN3, NID2, NIN, NIPAL1, NIPAL2, NKAIN3, NLGN4Y,
NLRC5, NME4, NMNAT3, NOL4, NPC2, NPDC1, NPHP3, NPIPB13, NPIPB2, NPIPB5, NPIPB6, NPY, NR3C1, NR4A2, NRG3, NRIP1, NRP2, NT5DC2, NUTM2D, OAF, ONECUT1, OPALIN, OR1I1, OR2L5, OR4D9,
OR7A5, OR7C1, OR7D4, ORAI2, ORAI3, OSBPL10, OSBPL1A, P2RX5, P4HA1, PABPC1, PAG1, PALM2AKAP2, PAQR6, PARD6G, PARP1, PARP14, PARP8, PARP9, PAX5, PBX1, PCDH11Y, PCDH9, PCDHGA6, PCDHGC3, PCM1,
PDCD1LG2, PDE1C, PDE7A, PDGFRL, PDIA6, PDK2, PDLIM1, PFKL, PFKM, PGCKA1, PGGHG, PGLYRP3, PHACTR1, PHACTR3, PHETA1, PHF11, PIGU, PIK3AP1, PIP5K1B, PKIA, PLCB1, PLCB4, PLEKHA2, PLS3, PLXNA3,
PLXNB1, PLXNB2, PLXND1, PNKP, PNRC1, POLH, POLR2J3, POU2F2, PPFIA4, PPFIBP1, PPP1R14B, PPP1R18, PPP2R3B, PPP3CA, PPP3CC, PRAG1, PRDM2, PRDM8, PREX1, PRG2, PRKCD, PRKCE, PRKD2, PRKN, PROSER2,
PRR23E, PRR5L, PRRC2C, PRRG1, PRTG, PSD3, PSMA6, PSMB9, PTGFRN, PTGR3, PTH1R, PTK2, PTK2B, PTP4A3, PTPN12, PTPRE, PTPRG, PTPRM, PXDN, PXK, PXMP2, PYCR3, PYDC1, PYROXD2, QRSL1,
QTMAN, RAB11FIP4, RAB13, RAB17, RAB26, RAB34, RABGAP1L, RABL6, RADIL, RAI14, RANBP10, RANBP3L, RAP1GAP2, RAP2A, RAPGEF5, RARB, RASAL2, RASD1, RASEF, RASSF10, RASSF4, RBM19, RBM43, RBM5, RBM6,
RBPJ, RCBTB2, RCN1, RCOR3, RCSD1, RDX, REC114, RERE, RFLNB, RFX3, RFX5, RGMA, RGPD8, RHOBTB3, RHPN1, RIBC2, RIC1, RIC3, RIMKLB, RIPK2, RIPOR1, RNASET2, RND3, RNF213, RNPC3,
ROBO1, RORA, RORB, RPL12, RPL21, RPL22L1, RPL6, RPL7, RPL7A, RPS15A, RPS20, RPS24, RPS3A, RPS4Y1, RPS6KA2, RPS8, RRBP1, RSAD2, RSL24D1, RXRA, SAMD9L, SCARB2, SCG2, SCML4, SCN1A,
SCN9A, SCNN1A, SCPEP1, SDK1, SECISBP2L, SEL1L3, SEMA3A, SEMA3B, SEMA6C, SEMA6D, SEPTIN11, SERINC2, SERTAD1, SESN3, SETD7, SETX, SFSWAP, SFT2D2, SGMS1, SGSM3, SH2D3C, SH2D4B, SH3BP2, SH3PXD2A, SH3RF3,
SHANK1, SHCBP1L, SHOC1, SHROOM4, SIPA1L2, SIRPB1, SKIC3, SLAMF1, SLC15A3, SLC17A9, SLC1A3, SLC25A21, SLC25A24, SLC25A37, SLC25A6, SLC27A1, SLC27A2, SLC2A4RG, SLC2A8, SLC35D4, SLC35E3, SLC35F3, SLC35F5, SLC38A1, SLC43A1,
SLC44A1, SLC45A3, SLC4A11, SLC4A7, SLC60A1, SLC7A2, SLC7A8, SLCO5A1, SLFN5, SMAD1, SMAD3, SMAD5, SMAD7, SMARCA2, SMARCA5, SMIM44, SMURF1, SNAP25, SNTG1, SNX2, SNX22, SOCS2, SOCS6, SORBS1, SORBS2,
SORBS3, SORL1, SORT1, SOX11, SOX12, SPAG6, SPATS2L, SPMIP5, SPRED1, SPRY1, SPRY4, SPTBN1, SPTBN2, SPTLC3, SRC, ST8SIA4, ST8SIA5, STAB1, STARD9, STAU2, STC2, STIM2, STK39, STOM, STRBP,
SUSD3, SV2B, SVIP, SYCP2, SYCP2L, SYK, SYNE3, SYNJ2, SYNPO2, SYT1, TAF1D, TAFA1, TAMALIN, TARBP1, TAS2R4, TASL, TBC1D16, TBC1D31, TBC1D4, TBL1XR1, TCERG1L, TCF7L2, TCL1A, TDRD9, TENM2,
TENM4, TERF2, TESMIN, TFAP2A, TFCP2, TGFB2, TGFB3, TGFBR2, THEM6, TIMP2, TLCD5, TLE4, TLN2, TM6SF1, TMC1, TMC6, TMCC3, TMCO4, TMEM121, TMEM131L, TMEM217B, TMEM220, TMEM231, TMEM273, TMEM278,
TMEM64, TMIE, TMPRSS4, TMSB10, TMTC4, TNFRSF10A, TNFRSF13C, TNK2, TNRC6B, TOMM20, TOP1MT, TOP2B, TOX2, TP53INP1, TPD52, TPM4, TPP2, TRAF1, TRAF3IP2, TRAF5, TRAK1, TRAK2, TRHDE, TRHR, TRIM13,
TRIM44, TRIM56, TRIM6-TRIM34, TRIM68, TRIO, TRIP10, TRIP6, TRMT9B, TRPC4, TRPM2, TRPM4, TSC22D3, TSPAN14, TSPAN9, TSPO, TSTD1, TTPA, TUB, TUG1, TUNAR, TUSC1, TUT4, TXLNB, TXNIP, UBA7,
UBASH3B, UBE2J1, UBE2W, UCHL1, UGT3A2, UGT8, UNC93B1, USP34, USP43, USP46, USP9Y, UTRN, UTY, VAMP5, VAT1L, VAV3, VCL, VEGFB, VIM, VLDLR, VPREB1, VPREB3, VPS13B, VPS28, VSIG10,
VWA1, WNT16, WSB1, WWC3, XBP1, XPNPEP2, XPO1, XYLT1, YES1, YPEL2, YPEL3, ZBTB10, ZC3H12C, ZC3H12D, ZCCHC14, ZCCHC7, ZCCHC8, ZEB2, ZFHX3, ZFP28, ZFP36L1, ZFR, ZFTRAF1, ZFY, ZMYND8,
ZNF114, ZNF135, ZNF234, ZNF300, ZNF318, ZNF320, ZNF337, ZNF33A, ZNF385D, ZNF395, ZNF439, ZNF462, ZNF470-DT, ZNF516, ZNF528, ZNF532, ZNF555, ZNF559-ZNF177, ZNF562, ZNF566, ZNF577, ZNF583, ZNF608, ZNF618, ZNF623,
ZNF626, ZNF638, ZNF649, ZNF660, ZNF677, ZNF683, ZNF696, ZNF7, ZNF704, ZNF718, ZNF738, ZNF827, ZNF891, ZPBP, ZRANB2, ZSWIM6

Down-regulated or lower (1370):
PAX8 TMEM158 RNF40 XRCC2 POLR2J IRF1 TMEM237 FCF1 SNRNP25 KIF15 LETM1 TTC1 DHFR KMT2A GPR34 VPS72 LAMP2 WDR36 SPC25 CCT4 ATP6V1E1 GSE1 USP21 HTATSF1 CD3D
URI1 NDUFA9 DKC1 PSMC1 ARG2 LRIF1 HNRNPA0 JPT1 SEC16A CNTLN ZNF449 HNRNPF CHI3L2 KLHL4 LPAR1 PRPF6 FOXN3 APBA2 MRPL40 UQCC4 PLSCR1 UBXN4 CCNH PPP2R5C CCR9
REXO5 SF3A3 MMP1 POLR1F HENMT1 HDAC3 HSP90AA1 ITM2A CCT8 GRSF1 BAZ1A H2AZ2 RIN3 MTCL3 NAPSA ATP5ME IRF8 SNRPF HNRNPA2B1 TOX4 MAST4 ETS1 SOBP EIF4A3 PLEKHG4
CAPSL BRIP1 TMED10 CDC25A GTF2H5 MOCS1 UBR7 TOP2A HSPA9 ADSL C1orf53 PNPLA1 DNAJB6 AMDHD2 ATG13 CD1C GPATCH8 JAML LEF1 CNN3 CDC50A MDH2 AP1G1 SFXN1 ABCF2
PCLAF LZTFL1 CCDC186 NSD1 SCN8A ACTR3 SH3BGRL DDA1 HINT2 PALB2 KCNH6 ZNF280D RNF181 TPM3 BCHE NOL7 SETBP1 GATA3 C1orf35 TXLNG CDT1 JTB TMEM106B PSMB4 CIAO1
TUBGCP2 TET2 CD300A LANCL1 RAB3IP SON QNG1 GGNBP2 MND1 UBE2L3 EGFL7 CDC40 VOPP1 PLK4 ACOT13 CEP41 FBL MRPL14 PPM1L NAPG C1orf21 LRTOMT SLC40A1 ALG9 TMEM79
PITX1 NDUFS2 DYRK4 SELENOK REPS1 HMGA2 ATP6V0E1 EIF3J PNO1 IL26 MNX1 KIF2A CHAF1B MITD1 CORIN PTPRC MAX NEDD1 LDHD MTF2 CD68 PAFAH1B1 ACTR10 SYAP1 CD3E
PTCRA PCMT1 SLC6A19 TRPC4AP CSNK1D EIF4EBP2 AURKA CHUK CHD4 SNRNP48 BAZ1B TCF7 SOX5 ATXN10 FNBP1 RAB33B CAPZA1 TRIB3 CEP162 RP9 RFESD PIN4 XRCC5 NDUFS3 BCCIP
NARS1 CLPP VCF2 DEGS2 ILF2 FAM120AOS QDPR IDH3B RABEP1 TRPS1 NDFIP2 TMEM50A BRD7 ERAL1 SMC3 ILF3 ANXA1 EML4 EIF1 NOTCH1 GNB1L PARK7 MRPL47 LRRIQ1 DNMT1
FANCI SURF4 NLRP2B USP49 TRMT10B POLDIP2 OCIAD2 SPOCK2 TIMM13 SND1 ITFG1 LUC7L2 SYNE2 RUBCNL GXYLT2 GUCY1A2 PDGFRB SLCO1B1 RNF126 PPP4R2 TRAPPC13 CD1D DHX16 YY1 PAICS
GRAP2 GOLGA4 CBL HSPA4L STAG2 YTHDC1 NXT2 IGSF9B TUBB RAD50 SSB SERTAD2 ADD1 KIAA2013 PRPF19 UBXN7 LSM3 EIF4E2 SRP14 NUDT5 ZC3H13 CDKN3 ACLY VMA22 NASP
TOP1 FAM161B CUL4A PTBP1 ITGB2 POC1A HMGB2 NCAPG2 DDX27 DOCK2 NPM1 RBM8A ITPR2 VPS26B NT5DC1 UBXN1 NEIL3 NECTIN3 MRPL39 BLCAP ATPAF1 SMC1A PSMB6 CBR4 INTS13
ATRAID CCT6A MRPS5 AIF1 HDLBP YTHDF2 FXYD2 SHMT1 SEMA7A UTP18 RYK MKRN3 SNRNP27 LYAR PTPRK PMP22 HMGN1 MRPL37 MCUB SAP30BP PRC1 TMEM69 SETD3 ELOB AP1B1
RWDD1 SUPT7L BBS7 CCNB1 ASCC1 EBNA1BP2 TTK PRL CCSAP TRPV6 THOC2 MBD1 MINDY2 GPATCH4 RBMX2 DNAJB11 SREK1IP1 ANKRD17 BUB1B PCOLCE2 CIB1 FAM204A RGPD3 MAPK6 NCKAP1
HMGA1 MRPS21 WDHD1 NUDC LCA5L SALL2 TRAPPC2L MRPS6 MCM4 MTRFR NOM1 DST DICER1 TFPT CLMN POTEM ADAM10 PDHA1 GNL2 ANP32E RPF1 NELFE ZC3HC1 UBE2E3 GINS2
DDX39A RIOK1 PLCL1 MED19 CD1B PSME4 USP37 ASRGL1 RPN1 C2CD4B NDUFAF5 IL2RG AXIN2 MRPS31 NF1 FSTL1 SCRN1 PPP1R7 AKIRIN1 PSME3IP1 PPIG LCK RPA3 RAD51AP1 RORA
RNASEH2B SFTPA2 EXOSC9 MIDN MRPL20 AMZ2 CYRIB HUS1 MYO18B CDK2 GXYLT1 TTLL7 CD247 SNRPC FZD7 SMC4 NCR3LG1 APBB3 MAPRE1 IDH3A IGF1R RAB5IF PRPF38A HDAC4 KIF7
PRPF8 SART1 CATSPERZ CPA5 UQCC2 CCDC91 OTUD5 CD5 FTH1 DLX1 COPS3 KIF20B NUP50 DYNLL2 MYH10 SSBP3 TMOD3 HAUS6 DNAJC1 SARS1 ODF2L MICOS10 CD2AP POTEF CWC25
VCF1 ECI2 MBLAC2 GNB1 SMCR8 CEBPZ DDI2 PGM2L1 LRP12 EME1 RBMS1 NCAPD3 CKAP2L SRP68 ADAMTS17 SEPSECS C9orf78 MZT1 DUS3L FAM193A TNRC6C SSRP1 GPN1 PSMB1 S100A6
SNX3 SLC6A4 TADA2B ZNF423 UBE2S STARD3NL EMC8 MAPK1 OAZ1 EIF5B EXO1 RSBN1 ANGPT2 KBTBD7 POLD2 CENPU ERGIC2 CEP135 ANKRD18A SELPLG GCC1 PI4K2A HOXB3 TAF11 CSNK1A1
MCM6 STARD7 DNAJC8 EPHX2 NABP2 STK38L CENPE WARS1 SDHC RIC8A PGPEP1L PSMC4 NDUFA6 MRPS35 YIF1A CBX5 CCND3 RTF2 KIF2C FKBP4 RIOX2 LRRCC1 ANXA5 MTCH2 CDC27
FGR TYW3 MRPL3 DHRS12 CYTIP AK2 YWHAH CYB5R3 CHST2 SAP18 PRMT7 CDC5L SYNCRIP ASAH2B KIF3B EIF5 MORF4L1 HSD17B8 CHTOP NDFIP1 UBE2A RRN3 WDR1 CAMK4 RRM2
MAP10 DCAF11 UBE2D2 GOT2 FRG1 LARP7 PCMTD2 NDC80 MAPDA PRSS21 TCOF1 ST20-MTHFS UQCR11 MYEF2 POU4F1 WDR59 DNAJC6 RAD18 SNF8 ASXL1 CDCA5 PLPP6 TNIK PTP4A2 NDUFA10
CDC7 GMNN EGLN3 CFAP68 RNF149 HSPE1 ADA THUMPD1 NDUFS5 ATL3 ZCRB1 MRPS18C SATB1 HSP90AB1 DDX56 SNX10 CLCN3 RANBP2 ACAD8 LGR4 PGGT1B EHBP1 SRSF2 UBLCP1 SFT2D1
HELLS TSLIG1 TCEAL9 PTPN7 PABPN1 LRRC61 AHSA1 NDUFS6 SULT1A1 RNF26 USP11 MATR3 RMND5A ATP5PD IPO5 GLMN PRKAR2B POLR1A RRM1 CETN3 UBE2I IKZF1 VAPA POLR2E MTX3
ATP1B3 NCAPG KPNA2 KNL1 ANKRD12 WDR43 HIVEP3 UBE2K MRPL51 PSMD8 ELF4 HMGN5 CDCA8 CFAP20 PLEKHG1 CRABP1 FGFR1OP2 BEX4 COLEC12 NFU1 VANGL1 NDUFB11 GPC1 PFKFB2 SEC22B
SLBP QTGAL TRIM23 ARID1A CCP110 EIF2S2 NLGN1 NLGN4X SLC19A1 MTIF2 TMED7 SFPQ PBDC1 MMUT TMEM167A PTGDR2 LTB4R CYSTM1 SLC4A4 PPIL1 ZNF512B SAR1B USP51 GPANK1 HCCS
CEP20 PSMD2 MIS18A PPP1R1C NUP155 EEF1AKMT2 TRMT6 KPNB1 NELL2 CLEC1B TENT5C TRAPPC3 DPP9 METAP2 PET100 BEX3 VCAN EIF3CL PPP2CA BAIAP3 RANBP1 ATP5IF1 CDCA7L UBC TMA7
EPB41L4B ADGRB2 DDX50 GLIPR2 LPXN STAMBP DNAJC3 C19orf53 DBNDD2 INPP4A DNAJA1 PMEPA1 HARS1 TRMT1L HMMR FARSA BCL11B MRPL21 RBBP8 ILDR2 CTDNEP1 ATAD2 EIF6 FAF1 ALKBH1
TPM1 CLDN1 TRIM36 OSBPL8 RTKN2 PHRF1 DNAJC9 LANCL2 HMCN1 CDKN2C KIAA0930 TEAD1 DTX1 GRB2 CRIPT SLIT3 POU2F1 PRCP GNL1 RBM28 HIKESHI PLS1 NDUFAF4 VRK1 CCDC47
YWHAE CD1E EEF1AKMT1 INCENP POLE3 TAF3 MBD4 NAA30 LARP1 SIKE1 NOSTRIN SH3TC1 SOX4 HIGD1A MNAT1 BOLA2-SMG1P6 COPS6 CXCR4 SEPTIN6 TERF2IP NKAP MCM5 SEPTIN8 CENPW PSME3
POLR2F RTF1 DENND1B CYCS RER1 KHSRP ANP32A DDX5 SERBP1 DTX3 IWS1 RAP1GDS1 NUP37 CD8A ZDHHC4 CASP8AP2 TFRC USP44 GIMAP7 PIH1D1 RAB8A UQCRH TUFM CD8B CASP2
NCAPH DHX35 NEK1 MFAP1 RNASEH2A SRPK1 HNRNPM ZNF518A CISD2 SMIM15 EPHB6 WDR83OS SUSD4 GABARAPL1 HSPA1L PHYKPL GARS1 PCNT LRRC59 ECH1 COMMD1 ENO1 GCH1 EOLA2 TRO
TCF12 LOC102724023 IRX5 SLK CENPC RANGAP1 PAF1 SLC7A1 KIF14 HACD3 PIP4K2A CCDC59 TET1 SLC35A4 CIB2 CDC45 GAD1 RAD51C PAX9 ZNF467 LYST IRX3 DPEP2 RHOT1 SNAP29
CAB39L NOP14 ANKEF1 FNBP1L HEY1 RNASEH1 BEND6 UPRT TLK1 TARP AGAP9 RAB7A SNU13 PARVG MKI67 RORC SUZ12 CKAP2 CATSPERH PSMA4 CSDE1 NUDT6 TFDP1 ISCU GTF3C3
YJU2 SRGN NBPF3 TAF7 MED4 ROCK1 LSM4 MYBL2 TXNL4A CDK11B SUPT16H CCNA2 CCDC34 ABHD10 CBX1 AGBL1 PSMD11 PNKD FIP1L1 MRPL35 ITM2C LIAT1 CYP2U1 MRPL11 TSPAN7
SFXN4 CLSPN DNAJA2 AIG1 AFF3 ITGA4 DDX24 SLCO3A1 ALDH3A2 SEPTIN2 ETF1 DEK NPR2 PSMD14 RNF138 GLO1 TIRAP SEC11A ATIC FBXO25 NOP58 MTA2 TMED1 ANKRD11 LNPK
FTL CIRSR NHP2 ENOPH1 CELF1 ARPP21 AP5M1 NUF2 MGAT4A CHCHD3 DAZAP1 GOLGA8A PSMB2 RNF216 MRFAP1L1 FHIT JADE1 COA1 OCIAD1 TFDP2 HSPD1 CANX BAG1 PDS5A RAD9A
CBX7 TAC4 RNF4 CEP295 FANCD2 TOX ID1 SRD5A3 HSPA13 PGK1 SASS6 DDX18 PHF20 NDUFA12 SHROOM2 MLH3 PLEKHA3 TUBA1C IKZF2 ECHDC1 DAB2 PIGX CS SMIM7 F8A2
CDC25B TM7SF3 SEC23B GATAD2A SRSF3 HOXD13 SPDL1 INIP ARF4 SUPT4H1 PCGF5 HTRA2 RAB11A CDIP1 CFTR PMAIP1 UPF1 SP2 ESPL1 MTHFD1 ENPP4 SNX29 PPIE DSN1 PSIP1
GADD45GIP1 PSTPIP2 BCAP31 AGGF1 NSD2 EPDR1 POLA1 OTUD7B CR2 LZIC ADAR PSMF1 MAP3K2 ABT1 PLPP3 SRPK2 PPME1 SH3GLB1 SGMS2 CALM3 FDPS TNFSF15 GPKOW CHLSN ENOSF1
ZDHHC3 TLE3 CEP70 PRPF40A TACC3 AK6 SESTD1 BRCA2 EFTUD2 SNRNP200 CD28 TMEM106C PA2G4 ZFAND3 GET1 LRRC28 BSCL2 SMARCAD1 MAP4K4 DGCR6L HACD4 ULBP1 F8A3 HYPK UFD1
PMPCB LRRC58 CXCL3 BCAS1 NUDT21 MRFAP1 PHKA1 PRR11 SCLT1 EVL DPM1 PPP1R9B YWHAQ DNAAF4 RUNX3 PHIP RAD21 SLC6A15 PIR HSPH1 PIP4K2C BUB3 RIMBP2 TMEM128 YBX3
NOLC1 RARS1 STXBP5 SNRPD3 KIF21A RALGAPA1 BZW1 OLA1 MCUR1 ZNRF1 BEX2 RHBDD1 ATAD5 RAD51 DNAH9 PGP UQCRFS1 FYB1 CRLS1 ZCCHC9 NRN1 DNAJC5 MXD3 PPIL4 G3BP1
PRELID1 OR10R2 EID2 BAIAP2 SLTM H2AZ1 DDX3X SEC61G CKAP5 GPATCH11 SPATA2 PAQR4 CHMP4B GLRB GTF2H2 DNAJC2 CPVL CLPTM1L E2F2 KIF3A AATF ING3 RNASE1 CLIP4 HES5
FAF2 HYCC2 PPP2R1B CHRNA3 TSPAN5 PRKAA2 GRPEL1 CENPH PSMC5 NRARP SEM1 KIF5C ACOD1 FLNA ZC3H15 MANF SAYSD1 LSM5 RFX8 EIF5AL1 TMED9 TMBIM6 ARHGAP11A ZMAT2 LMAN2
UBE3A HS6ST1 GSPT1 DDX46 CBX3 SKAP1 CCNB2 CCDC112 ESF1 S100A10 UBE2V1 RHEB AQP3 NUCB2 TRIP12 SLC39A8 CCT3 ZMYM2 AFG2A NCOA1 ZNF212 BMP4 BOD1L1 YWHAB PLEKHO1
AP3D1 ITPRID2 RHOQ HPRT1 USP1 SH2D1A NMT1 PDE3B BOLA3 AGO1 BAG5 MAPRE2 NDUFA11 ENOX1 PPP1CB ARHGAP15 PPIF COMMD4 TIMCC AIRIM DYNC1LI1 THRAP3 RSPH9 PHAX CA8
EPHB1 U2SURP DCUN1D5 PSMD1 PCNA CXXC5 PHF3 RESF1 STMN1 SLC25A2 SLC12A6 NR2F1 PGAM4 CENPN BMS1 HNRNPD PALLD BRSK1 FAM161A ZGRF1 MED6 CXXC4 HOMER1 NDUFA5 SP5
RRP7A SIPA1L1 ZDHHC12 ANKRD31 PRPF31 SAMM50 STK16 MAN1A2 RGPD1 CD69 CDK6 RFX7 FCGRT SH3GL3 TOPBP1 ATP6V0E2 ADCY8 SOD1 MEA1 EZH2 KCTD1 SLF1 HDAC1 ANAPC1 LIN28B
PDCD7 HOXB4 RTN3 CYB5B MNS1 TPX2 UTP3 TBL1X RTCA RDH11 PIK3R1 TRAPPC5 RCC1 YWHAZ AHI1 NUP205 PRDM11 PTPN3 NSFL1C RASAL1 TTF2 SUGT1 EIF4A1 WDR83 SHISA9
TCEAL4 MMGT1 MTMR2 KLF13 KLHL7 SLC29A1 RBBP7 RNASE7 XRCC6 SUMO1 ZNF83 DNTTIP2 SKIC2 MRPL52 MAGED4 SRSF1 NOTCH3 SUCLG1 CWF19L2 CD200R1 PCID2 YBX1 DYNLT3 SMPD3 SIVA1
RUFY1 ELOVL4 UBE2H SRRM1 IFI16 PDAP1 MSL3B SSBP1 BRD9 FECH TRAT1 RFC5 BCAT2 CYB5A TRIM9 CNTD1 ST13 MCM3 RAB28 SNRPA1 HNRNPUL2 NONO NUP54 TYMS LMAN1
HNRNPR ALKBH5 YOD1 SMIM42 SUPT6H POU3F3 PTGER4 PSMA3 LRPAP1 MYDGF MLLT3 YKT6 NFIA ATP5PO GANAB LCT MRPS11 CNOT6 IPCEF1 SLC25A17 ERCC2 AAGAB RMND5B SLA2 SPSB1
PURA HNRNPAB SALL3 CHAF1A DEPDC1 NDUFB2 COQ10B ERG28 THOP1 KLHL8 PDPK1 PTS PHKG2 SKA2 METAP1 RAB43 SEC13 USP14 JAGN1 LSM14A

Study: GSE135350
